Leflunomide-30 mg/kg in Corn Oil-Rat-Kidney-1d
Rattus norvegicus, Enrichr library DrugMatrix

Set type: genes differentially expressed in rat or human cells and tissues after a compound
Resource: https://ntp.niehs.nih.gov/drugmatrix/

Up-regulated or higher (222):
Abhd8, Acadm, Acta2, Adamts1, Adra1b, Akap4, Akr7a3, Alad, Aldh6a1, Anapc2, Anpep, Apoo, Araf, Arf4, Arid2, Arl8b, Asic3, Atp1b1, Atp5f1a, Atp6v1f, Bbs2, Bri3, Btg2, Calm2, Capn15,
Ccng1, Ccni, Cdc42, Cdc50a, Cdhr5, Cdk11bl1, Cebpd, Chchd3, Chst10, Cic, Clcn1, Clk4, Clns1a, Cops4, Cox7b, Cpt1a, Cr1l, Cryab, Crym, Csde1, Cstb, Cyp1a1, Dcn, Decr1, Depp1,
Dnaja2, Dnajc8, Dpp7, Dusp11, Dusp2, Egf, Eif3h, Eif4e, Enpep, Ephx1, Fam120a, Farsb, Fbln5, Fcgrt, Fhl1, Fmc1, Fos, Foxa3, Fth1, Fundc1, Fzd5, Gbe1, Ghdc, Glod5, Glul,
Gpm6a, Gss, Gsta2, Gsta3, Gstp1, H1f0, Hadh, Hexa, Hibadh, Hif1a, Hmgb1, Hmgn1, Hspa8, Ibsp, Immt, Inpp5b, Itm2c, Katnbl1, Kcna2, Kdelr2, Kmt2b, Lage3, Lamtor2, LOC690109, Lsm5,
Luc7l2, Lypla2, Maf, Mdh2, Mgat3, Mrpl28, Mrpl43, Mrps30, Mrps35, Mrps5, Mrps7, Mtarc2, Mtx2, Naxe, Ndufb8, Ndufs2, Ndufv2, Nedd8, Nfe2l2, Nlgn2, Nme2, Nptxr, Pabir1, Palm2akap2, Papss1,
Paxx, Pcbp1, Pck1, Pcsk7, Pecr, Pgcka1, Pklr, Plaat3, Plat, Pld2, Plpbp, Pola2, Popdc2, Ppp1cb, Ppp1r1b, Prdx1, Prpsap2, Psma2, Psma4, Psma5, Psma6, Psmb4, Psmd6, Ptpn7, Pts,
Pxmp4, Rai14, Ran, Rbbp7, Rbis, Rbm39, RGD1564906, Rheb, Rida, Rpl21, Rpl32, Rpl35a, Rps10, Rps17, Rps20, Rps3a, Rps5, Rps8, Rraga, Rrp7a, Rsrc2, S100a16, Sctr, Sdcbp, Serpini2,
Sert1, Sh2b1, Shmt2, Sik1, Slc7a12, Slc7a6os, Smad5, Snrpel1, Sod1, Sostdc1, Sparcl1, Spon2, Spp2, Srrm2, Sub1, Tacr1, Tbca, Tceal8, Tgoln2, Thap4, Timm10, Timm8a1, Tln2, Tmed10, Tmem14c,
Tmem150a, Tnf, Tpt1, Tspan12, Ubl3, Ugdh, UGT1A6, Umod, Uqcc2, Uqcrh, Urod, Usp2, Vdac2, Vegfa, Vps51, Washc3, Wfdc2, Xylb, Yipf5, Zfp36, Zfp36l1, Zfp746

Down-regulated or lower (378):
Aadat, Abhd14b, Acaa1b, Acaa2, Acad8, Acadl, Acly, Acp2, Acsl4, Acy1, Adss2, Afg3l2, Auh, Agxt2, Aifm1, Ak3, Akr1a1, Amfr, Anapc5, Ankrd13c, Ankrd46, Anp32a, Anxa1, Apoe, Arf5,
Aspa, Atp5f1c, Atp5mc1, Atp5mc2, Atp5mc3, Atp5po, Atp6ap2, Atp6v0e2, Atp6v1a, Babam1, Bckdhb, Bkgd, Bpnt1, Brox, Bsg, Btbd2, Bzw1, C10h5orf15, C17h6orf62-ps1, C18h18orf32, Ca2, Calb1, Calm3, Calml4, Ccdc12,
Ccdc47, Cd63, Cdipt, Cela1, Churc1, Cisd1, Clp1, Clpx, Cmbl, Cmpk1, Cndp1, Cnppd1, Cnpy3, Coa5, Col4a5, Commd8, Comt, Copa, Coprs, Cotl1, Cpeb4, Crat, Crtap, Cryz, Csrp1,
Ctdsp1, Cul3, Cxcl12, Cyb5a, Cycs, Cyp2e1, Dab2ip, Ddc, Ddx1, Ddx6, Dgkg, Dhrs1, Diaph1, Dio1, Dlat, Dmac1, Dnpep, Dpp4, Dram2, Dstn, Dus1l, Dusp3, Dusp7, Dync1i2, Dynll2,
Ece1, Echdc1, Echs1, Eci3, Eef1b2, Eef2, Egln1, Ehd1, Eif2s1, Eif4g2, Epcam, Ephx2, Etf1, Ethe1, Etnk1, Ezr, Fahd1, Fahd2a, Fam98a, Fbh1, Fbp1, Fbxl5, Fibp, Fn3k, Folr1,
Furin, Fxyd2, G0s2, G3bp2, Gabarap, Gamt, Gatm, Gc, Gclc, Gdi2, Gfm1, Ggh, Glb1, Glyatl2, Gpx3, Haao, Hacl1, Hadhb, Hao2, Hdac6, Herpud1, Hmga2, Hnrnpk, Hsbp1, Hspa5,
Hspe1, Iah1, Igfbp3, Igfbp5, Igsf11, Imp3, Ip6k1, Isoc2b, Isyna1, Jagn1, Kank1, Kdelr1, Kgd4, Khk, Kiaa1191, Klc1, Klk1b3, Krt7, Lamp1, Lamp2, Lamtor3, Laptm4b, Ldhal1, Ldhd, Lgals8,
Lmbrd1, LOC100125365, LOC100910973, LOC103690178, LOC685548, Lrpap1, Lsm14a, Ltap1, Macrod1, Maf1, Manba, Map2k1, Map4k3, Mat2b, Mbd3, Mcee, Micos10, Mif, Mpp1, Mrfap1, Mrpl11, Mrpl15, Mrpl9, Mrps12, Mrps23,
Mrps24, Msl2, Msrb1, Mtch2, Mtmr11, Mtmr6, Myh9, Nat8f3, Ndrg1, Ndufa10l1, Ndufa5, Ndufaf8, Ndufb7, Ndufs7, Nedd4, Nherf1, Nid2, Ninj1, Nit1, Nlrp6, Nme3, Nnt, Nop53, Npm1, Nr1h4,
Nrep, Nsun2, Nudt16l1, Nudt4, Osbpl9, Osgin1, Oxa1l, P4hb, Pacc1, Pah, Pawr, Pbld1, Pdcd6ip, Pdcd7, Pdia3, Pfdn5, Pgk1, Pgrmc1, Phb2, Pitpnb, Pkig, Plac8, Plbd2, Plcg1, Plekhb2,
Pllp, Pmm2, Pmpca, Ppp2ca, Ppp2r1b, Ppp4r1, Prelid1, Prkar2a, Prodh2, Prss8, Prxl2b, Psat1, Psma1, Psmb3, Psmc2, Psmc4, Psmd2, Psme2, Psph, Ptcd3, Puf60, Pyroxd2, Rab11a, Rab29, Rab3ip,
Rab6a, Rbpms2, Retsat, RGD1561181, Rhoc, Rnf128, Rnpep, Rpl10, Rpl10a, Rpl12, Rpl23, Rpl39, Rps15, Rps19, Rps6, Rpsa, RT1-Da, Sar1b, Sc5d, Scnm1, Sdf4, Sdhb, Sdhd, Sec11a, Selenop,
Serf2, Sesn1, Sf3b2, Shb, Shisa5, Skap2, Slc19a1, Slc22a1, Slc22a18, Slc22a2, Slc25a10, Slc25a30, Slc27a2, Slc37a4, Slc38a2, Slc3a1, Slc6a18, Smim14, Snn, Snrnp27, Snw1, Snx3, Snx5, Sod2, Sparc,
Sptbn1, Sptlc1, Srsf5, Stard10, Stmn1, Stmp1, Sumo3, Sypl1, Tagln2, Taldo1, Tatdn2, Tbc1d14, Tceal9, Tcp1, Tff3, Tgm2, Thada, Thnsl2, Timm17a, Timm21, Tln1, Tm9sf1, Tmed7, Tmem50b, Tmlhe,
Tmpo, Tns1, Tpcn1, Tpm4, Tprg1l, Trappc1, Trappc2l, Trim28, Tsc22d1, Tsen15, Tspan3, Tst, Tuba1b, Txn1, Txndc15, Txnip, Uap1l1, Ube2b, Ubl4a, Ufsp2, Ugp2, Upb1, Vdac3, Vkorc1, Vps25,
Wdr11, Wdr18, Zfp219
